Gene list: acemetacin-6361
Species: Homo sapiens
Database: Harmonizome dataset CMAP Signatures of Differentially Expressed Genes for Small Molecules
Set type: small molecule perturbation
Association: gene-small molecule associations by differential expression of gene following small molecule perturbation
Measurement: gene expression by microarray

Increased expression (100):
ABCC3 ACOT11 ACVR1B AMT APOL6 ARHGAP24 ARID3A ATN1 BAIAP3 BMP7 BNIP1 CACNB2 CCNO CFAP45 CFLAR CLN6 CLUHP3 CNR2 COL11A2 COPE CSF2 CTNND2 CXCR6 EFNB3 EMP1
ENPEP ERAP1 ERC2-IT1 ESR1 FAM13A FASTKD2 FGF1 GAL3ST4 GBP1 GGA2 GP6 GPR137 GPX2 H4C4 HIC2 HROB IFI44L IFITM1 IGHG1 IGHM IKZF5 INPP4A KAZN KCNJ15 KDM4C
KRT34 LDB1 LHFPL2 LMTK1 MINK1 MTAP NFKB2 NFRKB NOX1 NPTXR NRCAM OAS1 PABPN1 PALM PDE4DIP PLIN2 POLR1F PRDX2 PRKCI RAB36 RARG RNF125 RNF19B SCARA3 SEMA7A
SIDT2 SLC48A1 SMPDL3B SNCA SPTLC2 SRD5A3 STBD1 STK16 STK17B SYK TACC1 THBD TMEM63A TOR1AIP1 UAP1L1 UBE4B UGT2B15 UNC119 USB1 VWA1 XIAP ZBTB1 ZNF224 ZNF573 ZNF639

Decreased expression (97):
EYA4, GTF2I, MYBBP1A, ZNF358, ZFYVE16, PEX26, HDAC5, HOXC5, ZNF230, HOMER2, CNNM4, EPPK1, ZNF137P, TRAIP, STIMATE, ZFHX3, LYPLA2P1, DGKD, ITPKB, DAGLA, MRM1, ASB6, TIMM50, ANXA2P3, PRMT7,
HDAC9, FBXL7, LNPEP, DEAF1, ATP10D, FAAP100, SLC12A6, HDAC7, OPLAH, HOXA6, MCOLN1, OTUB2, ACAD10, ALDH2, METTL25B, SLC46A3, FBXW7, CDH3, ADAMTS5, BAHD1, CTC1, RIBC2, MTNAP1, MYOZ3, DDN,
OLFML2A, POMT2, HOOK2, FBXO2, HIRIP3, RAB3IL1, NDRG4, MGC12488, ENTPD5, ERF, SLC9A8, S100A3, RABL6, DGCR11, H3C8, CCDC85C, CENPO, H2AC13, TMEM242, NRTN, DOCK1, SH3GLB2, NDUFAF7, PRRG4, RIN1,
SPSB1, GPC3, NPY1R, BAK1, STIM1, IFT54, SETBP1, TTLL7, HLX, POLH, ANKZF1, DYSF, KLK6, LZTS3, MTMR12, PCYT2, CDADC1, SYNPO, ADTRP, GPR39, PLPPR4, MBTPS2
